Organism: Homo sapiens
Source: Harmonizome dataset Tahoe Therapeutics Tahoe 100M Perturbation Atlas
Set type: drug perturbation
Association: gene-drug perturbation associations by differential expression of gene following drug perturbation
Measurement: gene expression by RNA-seq

Increased expression (100):
- HSP90B1 (heat shock protein 90 beta family member 1)
- FAM13A (family with sequence similarity 13 member A)
- FHIP1A (FHF complex subunit HOOK interacting protein 1A)
- FNDC3B (fibronectin type III domain containing 3B)
- KCNMA1 (potassium calcium-activated channel subfamily M alpha 1)
- ARRDC3 (arrestin domain containing 3)
- SLTM (SAFB like transcription modulator)
- GBE1 (1,4-alpha-glucan branching enzyme 1)
- RUNX1 (RUNX family transcription factor 1)
- STAT1 (signal transducer and activator of transcription 1)
- ANKRD10 (ankyrin repeat domain 10)
- HERC4 (HECT and RLD domain containing E3 ubiquitin protein ligase 4)
- CES1 (carboxylesterase 1)
- TBC1D22A (TBC1 domain family member 22A)
- KMT2E (lysine methyltransferase 2E (inactive))
- PHLDA1 (pleckstrin homology like domain family A member 1)
- HIVEP2 (HIVEP zinc finger 2)
- GSK3B (glycogen synthase kinase 3 beta)
- DENND4A (DENN domain containing 4A)
- MYH9 (myosin heavy chain 9)
- DSCAM (DS cell adhesion molecule)
- GLS2 (glutaminase 2)
- SMAD3 (SMAD family member 3)
- PGK1 (phosphoglycerate kinase 1)
- NGLY1 (N-glycanase 1)
- KDM2A (lysine demethylase 2A)
- AGO2 (argonaute RISC catalytic component 2)
- FNIP1 (folliculin interacting protein 1)
- KIAA1217 (KIAA1217)
- PPP6R3 (protein phosphatase 6 regulatory subunit 3)
- CAPZA2 (capping actin protein of muscle Z-line subunit alpha 2)
- ATP13A3 (ATPase 13A3)
- ENO1 (enolase 1)
- ABTB2 (ankyrin repeat and BTB domain containing 2)
- ZNF292 (zinc finger protein 292)
- HSP90AA1 (heat shock protein 90 alpha family class A member 1)
- HOOK2 (hook microtubule tethering protein 2)
- SLC35F5 (solute carrier family 35 member F5)
- ADAM17 (ADAM metallopeptidase domain 17)
- HELZ (helicase with zinc finger)
- KDM6A (lysine demethylase 6A)
- ELL2 (elongation factor for RNA polymerase II 2)
- SEMA4B (semaphorin 4B)
- EIF4B (eukaryotic translation initiation factor 4B)
- RAB7A (RAB7A, member RAS oncogene family)
- YEATS2 (YEATS domain containing 2)
- SOD2 (superoxide dismutase 2)
- UBE2O (ubiquitin conjugating enzyme E2 O)
- NAMPT (nicotinamide phosphoribosyltransferase)
- RPL4 (ribosomal protein L4)
- DTNA (dystrobrevin alpha)
- SLC6A6 (solute carrier family 6 member 6)
- CXCL8 (C-X-C motif chemokine ligand 8)
- HUWE1 (HECT, UBA and WWE domain containing E3 ubiquitin protein ligase 1)
- DDX17 (DEAD-box helicase 17)
- PCBP2 (poly(rC) binding protein 2)
- PLEC (plectin)
- EIF4A2 (eukaryotic translation initiation factor 4A2)
- OGA (O-GlcNAcase)
- BIRC3 (baculoviral IAP repeat containing 3)
- SAMD4A (sterile alpha motif domain containing 4A)
- LOC112694756 (uncharaterized LOC112694756)
- VOPP1 (VOPP1 WW domain binding protein)
- SUCO (SUN domain containing ossification factor)
- RAD51B (RAD51 paralog B)
- NPTN (neuroplastin)
- DNAJC3 (DnaJ heat shock protein family (Hsp40) member C3)
- KANSL1 (KAT8 regulatory NSL complex subunit 1)
- HAPSTR1 (HUWE1 associated protein modifying stress responses)
- CAMTA1 (calmodulin binding transcription activator 1)
- APLP2 (amyloid beta precursor like protein 2)
- PHC3 (polyhomeotic homolog 3)
- IMMP2L (inner mitochondrial membrane peptidase subunit 2)
- GPHN (gephyrin)
- SMG1 (SMG1 nonsense mediated mRNA decay associated PI3K related kinase)
- NFKB1 (nuclear factor kappa B subunit 1)
- PPFIA1 (PPFI scaffold protein A1)
- EP300 (EP300 lysine acetyltransferase)
- CLTC (clathrin heavy chain)
- HNRNPA1 (heterogeneous nuclear ribonucleoprotein A1)
- ANKRD11 (ankyrin repeat domain 11)
- RYBP (RING1 and YY1 binding protein)
- ATP2A2 (ATPase sarcoplasmic/endoplasmic reticulum Ca2+ transporting 2)
- PTGS2 (prostaglandin-endoperoxide synthase 2)
- TMEM165 (transmembrane protein 165)
- CEACAM6 (CEA cell adhesion molecule 6)
- SRRM2 (serine/arginine repetitive matrix 2)
- GPATCH2L (G-patch domain containing 2 like)
- GPC6 (glypican 6)
- HSP90AB1 (heat shock protein 90 alpha family class B member 1)
- HYOU1 (hypoxia up-regulated 1)
- AP1S3 (adaptor related protein complex 1 subunit sigma 3)
- RBPJ (recombination signal binding protein for immunoglobulin kappa J region)
- CNOT1 (CCR4-NOT transcription complex subunit 1)
- PPP1R15B (protein phosphatase 1 regulatory subunit 15B)
- DDX6 (DEAD-box helicase 6)
- CEMIP (cell migration inducing hyaluronidase 1)
- YTHDC1 (YTH N6-methyladenosine RNA binding protein C1)
- EEF1A1 (eukaryotic translation elongation factor 1 alpha 1)
- NBAS (NBAS subunit of NRZ tethering complex)

Decreased expression (100):
- TXNRD1 (thioredoxin reductase 1)
- GAPDH (glyceraldehyde-3-phosphate dehydrogenase)
- CD55 (CD55 molecule (Cromer blood group))
- MT2A (metallothionein 2A)
- LMO7 (LIM domain 7)
- LAMA4 (laminin subunit alpha 4)
- GPRC5A (G protein-coupled receptor class C group 5 member A)
- ERO1A (endoplasmic reticulum oxidoreductase 1 alpha)
- MKI67 (marker of proliferation Ki-67)
- MAML3 (mastermind like transcriptional coactivator 3)
- FTL (ferritin light chain)
- PHLDB2 (pleckstrin homology like domain family B member 2)
- PTMA (prothymosin alpha)
- ANXA2 (annexin A2)
- H1-0 (H1.0 linker histone)
- LAMC2 (laminin subunit gamma 2)
- TPT1 (tumor protein, translationally-controlled 1)
- TMSB10 (thymosin beta 10)
- OSMR (oncostatin M receptor)
- SRGAP1 (SLIT-ROBO Rho GTPase activating protein 1)
- MT1X (metallothionein 1X)
- PATJ (PATJ crumbs cell polarity complex component)
- SCEL (sciellin)
- SLC38A2 (solute carrier family 38 member 2)
- EGR1 (early growth response 1)
- DSPP (dentin sialophosphoprotein)
- TMTC2 (transmembrane O-mannosyltransferase targeting cadherins 2)
- SHANK2 (SH3 and multiple ankyrin repeat domains 2)
- MYL12A (myosin light chain 12A)
- RAPGEF2 (Rap guanine nucleotide exchange factor 2)
- DOCK5 (dedicator of cytokinesis 5)
- RIMS2 (regulating synaptic membrane exocytosis 2)
- EGFR (epidermal growth factor receptor)
- CAV1 (caveolin 1)
- GRAMD1B (GRAM domain containing 1B)
- ATP2B1 (ATPase plasma membrane Ca2+ transporting 1)
- EMP1 (epithelial membrane protein 1)
- S100P (S100 calcium binding protein P)
- GM2A (ganglioside GM2 activator)
- DOCK9 (dedicator of cytokinesis 9)
- S100A11 (S100 calcium binding protein A11)
- FOXP1 (forkhead box P1)
- ELF3 (E74 like ETS transcription factor 3)
- ANXA1 (annexin A1)
- CUX1 (cut like homeobox 1)
- RIN2 (Ras and Rab interactor 2)
- LGALS12 (galectin 12)
- AHNAK (AHNAK nucleoprotein)
- CSTB (cystatin B)
- RAB27B (RAB27B, member RAS oncogene family)
- LIPH (lipase H)
- ERRFI1 (ERBB receptor feedback inhibitor 1)
- ARHGAP32 (Rho GTPase activating protein 32)
- SLC38A1 (solute carrier family 38 member 1)
- MGAT4C (MGAT4 family member C)
- EHBP1 (EH domain binding protein 1)
- MRTFB (myocardin related transcription factor B)
- EIF1 (eukaryotic translation initiation factor 1)
- S100A6 (S100 calcium binding protein A6)
- NDRG1 (N-myc downstream regulated 1)
- S100A10 (S100 calcium binding protein A10)
- PTPRM (protein tyrosine phosphatase receptor type M)
- RAB10 (RAB10, member RAS oncogene family)
- PERP (p53 apoptosis effector related to PMP22)
- SYAP1 (synapse associated protein 1)
- STAU2 (staufen double-stranded RNA binding protein 2)
- NTN4 (netrin 4)
- TBC1D5 (TBC1 domain family member 5)
- TRAPPC9 (trafficking protein particle complex subunit 9)
- RPL35A (ribosomal protein L35a)
- SERPINB1 (serpin family B member 1)
- KLF3 (KLF transcription factor 3)
- RABGAP1L (RAB GTPase activating protein 1 like)
- THSD4 (thrombospondin type 1 domain containing 4)
- ANKHD1 (ankyrin repeat and KH domain containing 1)
- PPP3CA (protein phosphatase 3 catalytic subunit alpha)
- ZBTB20 (zinc finger and BTB domain containing 20)
- IGFBP3 (insulin like growth factor binding protein 3)
- ITGB1 (integrin subunit beta 1)
- EIF4G3 (eukaryotic translation initiation factor 4 gamma 3)
- ARL6IP1 (ARL6 interacting reticulophagy regulator 1)
- FARP1 (FERM, ARH/RhoGEF and pleckstrin domain protein 1)
- ABCC3 (ATP binding cassette subfamily C member 3)
- SMIM14 (small integral membrane protein 14)
- ETV6 (ETS variant transcription factor 6)
- CEACAM5 (CEA cell adhesion molecule 5)
- CXADR (CXADR cell adhesion molecule)
- SPTSSA (serine palmitoyltransferase small subunit A)
- SLC25A37 (solute carrier family 25 member 37)
- NEBL (nebulette)
- NT5C2 (5'-nucleotidase, cytosolic II)
- ACTG1 (actin gamma 1)
- NUCKS1 (nuclear casein kinase and cyclin dependent kinase substrate 1)
- SIPA1L2 (signal induced proliferation associated 1 like 2)
- ATP11A (ATPase phospholipid transporting 11A)
- PCED1B (PC-esterase domain containing 1B)
- PARD3 (par-3 family cell polarity regulator)
- NR4A1 (nuclear receptor subfamily 4 group A member 1)
- CBL (Cbl proto-oncogene)
- NCOA3 (nuclear receptor coactivator 3)

Gene list: Cytarabine (hydrochloride)_NCI-H1573
Cytarabine (hydrochloride) perturbation in NCI-H1573 cell line (Tahoe Therapeutics)
